# Ovarian Prenatally Androgenized Pna GSE156895 1

Organism: Mus musculus
Source: Enrichr library RNAseq Automatic GEO Signatures Mouse
Set type: genes differentially expressed between conditions of a GEO RNA-seq study

Up-regulated or higher (250):
Psap, Rnf123, Star, Spen, Cmbl, Itpr3, Zmiz1, Tns3, Hmgcs1, C1qa, Slc16a2, Fdx1, 5830417I10Rik, Cst8, Podnl1, Shroom3, Idh1, Ttyh2, Cd300a, Tcp11l2, Plin5, Aldh1a1, Dhcr24, Il4ra, C1rl,
Pde5a, Tnfrsf9, Sc5d, Efnb1, Prune2, GM28046, Tmem255a, Selenop, Ms4a4d, Plekhg4, Scp2, Tm7sf2, Ostf1, Zbtb16, Lrat, Plxna1, Tgfb1, Nherf1, Mturn, Cish, RP24-560O24.2, Htatip2, Etv6, Sdc3, Sfrp4,
S100a4, Ccdc9b, Dock8, Slc43a2, Vcam1, Rcan2, Arhgap15, Cited4, Ndst1, Clec7a, Cybrd1, Mrap, Ctsf, Scpep1, Scd1, Timp1, Cd74, Hs3st1, Cobll1, Lgmn, Sema3d, Fzd1, Tmem86a, Adcy9, Ivd,
Abca2, Irag2, Epb41l1, H2af-ps2, Mafb, Rbm47, Gulp1, Mapkapk3, Rnf44, Pik3ap1, Gm15280, Ctss, Dhcr7, Ugt1a6b, Bcam, Lnpep, H3c15, Snai1, H2-Ab1, Slc22a5, Aplp2, St6gal1, Igsf11, Gpc1, Clec14a,
Gm2a, Abca7, Cbx7, Tnxb, Ptk2b, Abcb1b, Laptm5, Slc25a30, C1s1, H2-Aa, Pyroxd2, Sqle, Cblb, Acsl4, Cyp11a1, Tlcd4, Arhgap23, Pcyox1, Tspan11, Acly, Saa2, Plxnb1, Prlr, Tpst2, Marchf6,
Irf8, Fzd5, Ak1, Nectin2, Cpeb3, Plpp6, Ephx1, Akr1c18, Hipk2, Slit3, Adora1, Fdxr, Arid5b, Pcx, Atp1a3, Ms4a6c, Arsb, Slc7a7, Col6a5, Gpx3, Abhd2, Slc12a7, A730049H05Rik, Pitpnm2, Fdps,
Me1, Msmo1, C1qtnf1, Cyp2d22, Dgat1, Syn1, Capza1-ps1, Lss, Mtcl2, Pcyt1a, Vsir, Ube2ql1, Srebf2, Entpd1, Tnfrsf1b, Gbp2, Cmtm4, Klf3, Plin4, Madd, D2hgdh, Gask1b, Srxn1, Fads6, Clstn3,
Cyp4f18, Tcim, Runx2, C1qb, Csf1r, Cyth4, Cemip, Epdr1, Trf, Klhl30, Olfml2b, Efhd1, Qpct, Bean1, Kcnab3, Aldh1l1, Slc37a2, Acp5, C1qc, Nags, Ttc39c, Rpp25, Siglec1, Scarb1, Mpeg1,
Lpcat2, C1ra, 4930486L24Rik, Onecut2, Ecm1, Wdfy4, Ctsb, Ptgfr, Pcdhgc3, Lratd1, Mbp, Apoe, Nmrk1, Rhou, Acss1, Ncoa7, Mfge8, Gdpd3, Mgarp, Prr13, Ugt1a7c, Mgst2, Ephx2, Fbxl16, C2,
Asap1, Efemp1, Adgre1, Sbsn, S100a6, Sgpl1, Cpt1a, Shisa5, Maf, Bcl6, Pirb, Cd68, Sgk1, Unc93b1, Lipg, Cyp51, Agtrap, Bsn, Slc23a2, Zfp516, Mme, Ccn5, Ptpn14, Lyz2, Frmd5

Down-regulated or lower (250):
Mad2l1 Arhgef39 Th Tubb4b Btg4 Mest Nrip2 Gjc1 Dynap Obox5 Hmcn2 BC051142 Cdr2 Zbed3 Igf2bp2 Bcl2l10 Sgo1 Gtf2a1l Spats2l Socs2 Nap1l5 Zp1 Pttg1 Slc38a4 Nlrp4f
Uchl1 Umodl1 Galnt17 Aicda Fignl1 Fbxw26 Tnni3 Gtsf1 Ahsa2 Rasgef1b Dlgap5 Pik3cg Mdk Plcl2 Nusap1 Taf7 Adamts10 Tnnt2 Sp110 Ybx2 Zfp57 Exosc8 Mfap4 Serpinc1 C87414
Wfdc1 Cpeb1 Dkc1 Gli1 Cldn4 Phgdh Fbxw20 Sack1d Kifc1 Rad51 Nuf2 Esco2 Orc1 Ung Akr1b7 Plp1 Crb1 Mfap2 Pid1 Alg13 Nexn Fam98a Mos Fen1 Slbp
Nppc E2f5 Melk Accsl Actg2 Suv39h2 Uhrf1 Oog4 Nnat Npm2 Bard1 Gpc3 Prc1 Hpf1 Chchd2l2 Fbxw16 Crtac1 Tsga10ip Cdca5 Znrf1 Ninj2 Gm6366 Mfap5 Gm5708 Unc13c
D6Ertd527e Gdnf Rad51c D630003M21Rik Cd164l2 Nrk Haus8 Dpt Oas1h Lsm6 Fbxw28 2700099C18Rik Nlrp5-ps Nlrp4a Tmem100 Ccno Cpa1 C87977 Vegfd Plxnc1 Postn Nog Gbx2 Pkmyt1 Dsn1
Ccna2 Rasl10a Rap2b Tmem119 Slfn4 Pramel26 E330034G19Rik Glipr2 Rps4l Insyn2a Trim75 Tcl1 Necab1 Nox3 Scml2 Cbs Nr5a2 Dppa2 Sytl2 Csnk2a1-ps3 Nlrp4b Ppihl Nrep Sytl4 Kdelr3
Fstl1 Mcm4 Dcaf8l Sarnp Larp7 2010001K21Rik Tpm2 Pdlim1 Mtfr2 Mrgprf Gulo Rpl15-ps2 Lin28a Oog3 Paqr6 Rbp4 Hirip3 Eln H1f8 Tmem182 Nop58 Dnah7c Fbxw19 Obox1 Trim61
Pramel25 Acta2 Mphosph6 Dppa5a Gm4366 Cip2a Bpgm Khdc1c Cenpa Snrpd1 Ccdc68 Rsph3b Arsi Bora Mbl2 C1qtnf2 Pdlim3 Oas1e Eya4 Pramel13 Nell1 Ccdc3 Vrtn Gm29013 Ndc80
Ndn Gm2042 Lhx8 Wee2 Rbm44 Setd4 Pramel51 Chek1 AU015836 Gm18765 Rfpl4 Hmmr Fam178b Cnpy1 Khdc1a Oas1c Angptl1 Neil3 Kif17 Fbxw21 Ube2q2l Birc5 Ftdc1 Sycp3 Nlrp14
Elobl Xlr4a Nop56 Spsb4 Tpgs2 Gins1 Nasp Dnajb13 1500009L16Rik Gm13237 Cenpn Cdca7l Ubash3b Nrap Rpl15-ps6 Dbf4 4930503L19Rik GM9747 Noto Fbxw14 Gpsm2 Gm14253 Ftdc2 Cnn1 Dtx2

Study: GSE156895
